NACA2
Homo sapiens, Harmonizome dataset CM4AI KOLF21J CRISPRi Gene Perturbation Atlas

nascent polypeptide-associated complex alpha subunit 2.  (NCBI Entrez Gene Database, 342538)

Set type: gene perturbation
Association: gene-gene perturbation associations by differential expression of gene A following perturbation of gene B
Measurement: gene expression by RNA-seq

Increased expression (245):
CARD18, TBX15, TNFSF15, PROB1, PDE7B, BMP8B, C6orf58, TYRP1, NOL3, OLIG2, TUBB8, SLC30A2, OR2B6, TM4SF1, SCGN, SLC26A8, SLC26A4, SLC26A1, ROBO4, SPINK6, SCGB3A1, PRELP, AKR1C2, PGAM4, ZEB2,
ADH1B, CCL3L3, GPR26, CRYGA, TAS2R10, TAS2R19, TRPC5OS, RASSF5, PTGS1, PTGS2, TMC2, C2orf78, SERTM1, CFAP54, NAA11, HBM, RFPL2, OTUD6A, HPGD, LRRC10B, LCN15, UBA7, GLRA3, PARP10, LONRF2,
HEPHL1, HBB, FGF9, SAXO5, LOC112694756, ALPG, OTOF, OR2T8, KRT86, ASB5, GC, SMTNL1, ABCA8, FAM107A, DYNAP, MARCHF10, PLPP4, OOSP4A, LOC122526780, MDFIC2, SMIM45, C20orf204, ACP7, MEIOSIN, TENT5D,
H1-8, ITPRID1, ATP5MGL, PCDHGC4, BEST3, GDF9, IL31RA, IRF5, ARL5C, PTPRQ, PRB2, OASL, SLC35D3, SPDYE6, MEP1A, GPR4, DNAJC5G, CATSPERD, TMCO2, FMR1NB, STARD6, ALG10B, C7orf57, S100B, S100G,
CCR3, GHRHR, BHLHA9, AWAT2, NHLRC4, SLC6A3, ZNF366, ESPNL, SERINC4, POU2AF1, FAM209B, C2CD4B, IL40, VWA7, ANKS4B, TRADD, F2RL2, HPX, PCDHGB4, SOWAHA, ERICH6, EXTL1, RSPH10B2, CXCR4, CDHR4,
F11, ZCCHC12, SFRP4, FSHR, ADAM18, TTC22, BTG4, SLC36A2, GOLGA8N, LRRC26, LY6G6C, OR52N5, OPALIN, HPGDS, KCNA1, CRHBP, OR4D1, LHX2, BCL2L15, MYH7B, ORM2, ABLIM3, GPR142, OR56A1, LRRC32,
C4BPA, CALML6, HEMGN, FXYD3, AMER3, ZC2HC1B, DCAF8L2, GREM1, DKK2, SLITRK1, GH1, NLRP8, PPP1R3A, ACKR1, TRAF3IP3, DMBT1, ZBED6, TGM1, ANGPTL3, FCN3, HSPB9, NGFR, ZNF679, MAPK8IP2, HTR4,
CDK11A, NYAP1, RUNDC3B, TIMM21, ZNF630, H4C3, IGSF6, PCDHGB1, ZNF253, MMP3, STAC3, ZNF273, C2CD2L, VSTM1, FGF20, CTSO, C1orf202, FICD, TNFSF12, TTLL10, PECR, CSNK1D, ISG15, ZC3H8, NDUFAB1,
SLCO2B1, SEZ6L, NMI, VWF, GAREM2, PEX6, AAGAB, EBF3, HS6ST3, TCOF1, SLC25A23, ATP2B2, UGT3A2, CABIN1, HS6ST2, CCDC91, TAF4B, EMP2, HES7, GPC4, QTRT1, MRPL28, DYRK1A, UBE2A, CMSS1,
APLF, WIF1, CCDC125, SNW1, NCOA4, CYB5R1, SCAF1, LIMCH1, ARL6IP5, WDR53, SRPRB, ABO, ZBTB10, INPP5B, NAT14, RCAN1, USP49, GNE, PIK3R3, BACE1

Decreased expression (87):
PARP9, TNMD, KCNJ11, IGFBP5, GADD45B, PCDHB15, BCL2L10, DRC4, CYP3A4, GJB3, LRCH2, OR6A2, ANO3, ITIH4, TECTA, ACRBP, IGSF23, TNS1-AS1, HORMAD1, NHLH1, OR2AT4, C1QL3, POU2F3, ATP13A4, TMPRSS11E,
TMPRSS11D, CD70, TNNI1, NOXO1, CPLX1, FGF16, KCNK2, GABRR1, SIAH3, RIBC1, ARMCX6, MXRA5, EVI2A, NRN1L, PSMD14, ZC2HC1A, SRPK2, TSPAN14, NPTX2, UBR2, KCTD19, TANGO6, ZKSCAN1, SLTM, DNAJB2,
ERAL1, NACA, EFHD2, REEP4, CHST15, SLC71A2, GPR39, VARS1, NHLRC2, ZNF92, PLXNA4, TEDC1, FAAH, KANK4, TXNDC16, ATP1A1, NOS3, CRHR2, CRY1, PRDX6, TMSB15C, NCAN, PHLDB3, HMSD, KLHL17,
ZYG11B, CBY3, EFNA1, DGCR2, COX16, GARIN2, VPS37A, PPP4R3A, CDH20, DAB2IP, TRIM21, NQO1
